BRD-K90382497_GW-843682X_A549_24_h_10_um
Homo sapiens, Harmonizome dataset LINCS L1000 CMAP Signatures of Differentially Expressed Genes for Small Molecules

Set type: small molecule perturbation
Association: gene-small molecule associations by differential expression of gene following small molecule perturbation
Measurement: gene expression by L1000 assay

Increased expression (64):
- H2AC6 (H2A clustered histone 6)
- TAF1D (TATA-box binding protein associated factor, RNA polymerase I subunit D)
- MT1X (metallothionein 1X)
- CCND2 (cyclin D2)
- KRT17 (keratin 17)
- PLAGL1 (PLAG1 like zinc finger 1)
- FOSL1 (FOS like 1, AP-1 transcription factor subunit)
- 1060P11.3
- TSC22D3 (TSC22 domain family member 3)
- GPRC5A (G protein-coupled receptor class C group 5 member A)
- CD81 (CD81 molecule)
- OPTN (optineurin)
- TOX (thymocyte selection associated high mobility group box)
- UGDH (UDP-glucose 6-dehydrogenase)
- SATB1 (SATB homeobox 1)
- CCN1 (cellular communication network factor 1)
- MUC1 (mucin 1, cell surface associated)
- ABCC5 (ATP binding cassette subfamily C member 5)
- CXCL13 (C-X-C motif chemokine ligand 13)
- PTHLH (parathyroid hormone like hormone)
- H2BC5 (H2B clustered histone 5)
- PXDN (peroxidasin)
- KRT5 (keratin 5)
- SFN (stratifin)
- ANXA3 (annexin A3)
- TRIB3 (tribbles pseudokinase 3)
- S100A2 (S100 calcium binding protein A2)
- ATF3 (activating transcription factor 3)
- LAMC2 (laminin subunit gamma 2)
- LAMB3 (laminin subunit beta 3)
- IGHM (immunoglobulin heavy constant mu)
- KRT14 (keratin 14)
- JADE2 (jade family PHD finger 2)
- SERPINE1 (serpin family E member 1)
- PMAIP1 (phorbol-12-myristate-13-acetate-induced protein 1)
- DDX10 (DEAD-box helicase 10)
- AUTS2 (activator of transcription and developmental regulator AUTS2)
- RAC2 (Rac family small GTPase 2)
- H1-2 (H1.2 linker histone, cluster member)
- IGHD (immunoglobulin heavy constant delta)
- MT2A (metallothionein 2A)
- EREG (epiregulin)
- FOSB (FosB proto-oncogene, AP-1 transcription factor subunit)
- GAS6 (growth arrest specific 6)
- GAL (galanin and GMAP prepropeptide)
- SIRT3 (sirtuin 3)
- PLAUR (plasminogen activator, urokinase receptor)
- VEGFA (vascular endothelial growth factor A)
- MT1HL1 (metallothionein 1H like 1)
- POU2AF1 (POU class 2 homeobox associating factor 1)
- GADD45A (growth arrest and DNA damage inducible alpha)
- EMP1 (epithelial membrane protein 1)
- RELB (RELB proto-oncogene, NF-kB subunit)
- MET (MET proto-oncogene, receptor tyrosine kinase)
- KLF6 (KLF transcription factor 6)
- EGR1 (early growth response 1)
- PGGHG (protein-glucosylgalactosylhydroxylysine glucosidase)
- MT1E (metallothionein 1E)
- GLS (glutaminase)
- MAFF (MAF bZIP transcription factor F)
- DSP (desmoplakin)
- CCL2 (C-C motif chemokine ligand 2)
- TCF7L2 (transcription factor 7 like 2)
- TNFRSF12A (TNF receptor superfamily member 12A)

Decreased expression (49):
ABCG2, ACTG2, ADH1B, AGR2, ANXA4, ASCL1, ATP1A1, CAST, CBR3, CDK1, CES1, CPVL, CXCL14, CYB5A, E2F2, FABP4, FGL1, FN1, GATM, GPX2, HSD17B11, LXN, LYZ, MAFB, MARCHF6,
MARCKSL1, MGST2, MORC4, MYH11, NDRG2, PCYOX1L, PDZK1, PLA2G2A, PLBD1, PLN, RAP1GAP, RNASE4, S100A8, S100P, SRGN, STAT1, TCIM, TCN1, TFF1, TFF3, THAP11, TJP2, TOX3, YWHAE
